Organism: Mus musculus
Source: Enrichr library RNAseq Automatic GEO Signatures Mouse
Set type: genes differentially expressed between conditions of a GEO RNA-seq study

Up-regulated or higher (250):
2310022B05Rik, 9530068E07Rik, Abr, AC245272.1, Acap1, Acsf2, Actr1a, Actr1b, Adam11, AI467606, Akt2-ps, Alkbh2, Als2cl, Ankrd50, Anks1, Aoc2, Ap2s1, Aph1a, Apobr, Arhgap27, Asns, Atf4, Atp13a2, Atp23, Axl,
BC017158, BC029722, Bcam, Bicdl1, Bmp1, Camkk1, Cant1, Cbr1, Cbx6, Cbx7, Cfap43, Chchd2, Chia1, Chpf2, Cish, Clip3, Cltb, Cltc, Col4a1, Coro1a, Cox4i2, Cox5b, Creld1, Crtc2, Csf2rb,
Csk, Ctbp1, Ctsf, Cuedc1, Dag1, Dctn1, Dctn2, Dcxr, Ddah2, Dglucy, Dhx40, Dkkl1, Dok2, Dus3l, Dusp1, Egr1, Lbp, Eif4h, Eif5al3-ps, Emp1, Eng, Entpd1, Ephb4, Ext2, F2rl3,
Fam110a, Faxdc2, Fchsd1, Fhod1, Fkbp10, Flot1, Fn3krp, Fos, Fosb, Frmd8, Fscn1, Gaa, Gbp2b, Gchfr, Gem, Gimap4, Gimap5, Gipc1, Git1, Gm10384, Gm12663, Gm19587, Gm4366, Gm8116, Gm8494,
Gm8675, Gm9923, Gramd1a, Gramd4, Grap, H2bc4, Hbb-bt, Hebp1, Hip1r, Hmga1, Iba57, Ier2, Ier3, Ifi44l, Igfbp4, Ikzf4, Insl3, Irak4, Irf2bp1, Isyna1, Itgb4, Itm2c, Jam3, Josd2, Jun,
Jund, Kcnh2, Kcnk5, Klhl42, Kpna2rt, Ldb1, Lrp10, Lsm12, Ltbp4, Ltbr, Luzp2, Man1c1, Gck, Mapkapk3, Matk, Mcf2l, Mcrip2, Micu2, Mindy1, Mink1, Mmp23, Mpst, Mrpl38, Mrpl52, Mtcl2,
Mtss2, Nbeal2, Ndufa12-ps, Nectin2, Niban2, Nkx2-3, Nlrp1b, Nop53, Npepl1, Npr2, Nr2c2ap, Nrbp2, Ormdl3, Osgep, Pcnx3, Per1, Phc2, Piezo1, Pik3cd, Pik3r6, Pim2, Pitpnm1, Plekhg6, Plppr3, Plxnb2,
Plxnd1, Pomgnt2, Ppdpf, Ppp1r15a, Ppp1r9b, Prodh, Prpf19, Ptov1, Ptp4a3, Ptprcap, Rab3il1, Rabac1, Rapgefl1, Rasal3, Rasd1, Rbck1, Rbp1, Rex1bd, Rhof, Rnase4, Zfp36, RP23-313J14.7, Rps10, Rps15a-ps7, S1pr4,
Sbf1, Scarf1, Scimp, Serpinf1, Serpinh1, Sertad1, Sesn2, Sh3bp5, Sh3gl1, Sin3b, Skic2, Slc39a11, Slc3a2, Slc75a1, Slc9a1, Slfn2, Smo, Smurf1, Snrpb, Snx18, Socs2, Spr, Srebf2, Sspo, St3gal2,
St6galnac1, St6galnac2, Stk38l, Sufu, Syde1, Sytl1, Tgfbi, Tie1, Tle5, Tnfrsf13c, Tnfrsf1a, Tnfrsf25, Tns2, Trim16, Trip6, Tspan9, Ubl3, Usf2, Vars1, Wls, Yipf3, Zbtb17, Zc3h7b, Zdhhc8, Zfp213

Down-regulated or lower (250):
2610005L07Rik 2700049A03Rik 4930447C04Rik 4930518I15Rik A530064D06RIK Abcg1 Acadl Acmsd Acsl6 Adcy1 Add2 Ado Ahctf1 Alg11 Ammecr1 Ankle2 Arhgap15 Arl3 Arl5c Atf7ip Atp1b2 Rad54l B3gnt5 Bbs7 Bend4
Brca1 Brip1 Ca1 Ca2 Cage1 Calm3 Cavin1 Ccne2 Cd244a Cd300lb Cd59a Cdk6 Cdkn1b Cenpe Cenpf Cenpi Cenpk Cenpl Cep112 Cep70 Ces2g Cip2a Ckap5 Cldn13 Cmah
Cntd1 Col5a1 Cox11 Cox15 Crebl2 Csnk2a1-ps3 Cstf2t Ctsg Cxcr4 Cyb5d1 Cyyr1 D3Ertd751e Ddx60 Dhx36 Dntt Dpp4 Dync2h1 Eef1akmt3 Ermap Etfrf1 Ets1 F13a1 Fan1 Fignl1 Fli1
Fpr2 Gbp10 Gbp6 Gcnt1 Gdpd3 Gid4 Gm12185 Gm12191 Gm12792 Gm14667 Gm15807 Gm29666 Gm7285 Gm7899 Gm8199 Gm8730 Gm9299 Gm9320 Gm9625 Gria3 Gvin2 Gypa H2ac25 Hdac4 Helz
Herc6 Hhex Hltf Hmmr Hnrnpr Hr Hspb8 Ifit1bl1 Ifitm6 Ikbip Insig1 Irgm2 Jchain Kansl2-ps Kel Kif14 Kif15 Kif1b Klhl32 Kmt2d Kpna2 Larp7-ps Lhfpl4 Lmna Lrrc40
Lrrc58 Lyrm7 M6pr Mad2l1 Matcap2 Mbnl3 Med1 Mettl23 Mis18bp1 Mmp8 Mns1 Mrps26 Mysm1 Ndc80 Nfia Nin Nlrp1a Nmt2 Nrxn1 Nsl1 Nuf2 Nusap1 Paqr5 Pbk Pclaf
Pcnp Pctp Pdgfd Pdp2 Peak1 Pitpnc1 Pklr Pla2g4b Pla2g4c Plac8 Plekha3 Pola1 Ppm1k Prdm10 Prim1 Prkg1 Prpf38b Prr11 Prrc2c Psmd11 Pten Ptges3 R3hdm1 Rab33a Rad51ap1
Rbm44 Rc3h1 Resf1 Rev3l Rfc4 Rgs18 Rhag Rhd Rnf17 RP24-116C19.5 Rplp0-ps1 Rrm2 Rsad2 Samd8 Samd9l Sap30l Sclt1 Scn8a Sgo1 Sh2d4a Shcbp1 Slc26a1 Slc35d1 Slc38a5 Slf1
Slfn1 Slfn3 Smc2 Smim10l1 Sp140l2 Spc25 Spon2 Srp19 Srsf2 Strbp Stxbp4 Synpo2 Tanc1 Tbc1d31 Tent5a Tes3-ps Tgfbr3 Tgtp1 Tgtp2 Thrap3 Tial1 Tifab Tmsb15b2 Tnrc6c Tob1
Tpx2 Trib2 Ttk Tyms Uba6 Ube2h Ube2k Ufl1 Usp37 Vcp-rs Vmp1 Vnn1 Wdhd1 Wnk1 Xaf1 Ywhae Zbtb11 Zbtb44 Zfp125 Zfp266 Zfp329 Zfp454 Zfp53 Zfp644 Zwilch

Set: Kdm6B Self-Renewal Leukemic Proliferative GSE110378 1
Study: GSE110378
